Organism: Homo sapiens
Source: Enrichr library RummaGEO DrugPerturbations 2025
Set type: genes differentially expressed after treatment with a drug or compound
Resource: https://rummageo.com/

Up-regulated or higher (1089):
RTN2 PLPP5 ABHD4 PPP1R12B ARMH1 TRAK1 P2RX4 NDRG3 MKRN1 TOM1 SPATA20 SLC7A10 SLU7 AKAP9 AARD SCNN1B LRRN2 AUH MTMR3 CHD3 FBXO32 S1PR4 OPLAH GPR153 ARPIN-AP3S2
CDK19 HPS1 HNRNPC ABCC5 IKZF5 HMGN4 DNM1 SIRT5 H1-0 PTPRS CACNA1D FBXL20 CBX6 CXXC5 GNPTG BCL9 MAGIX TESK2 PRKCD CLDN8 HDAC7 TMEM94 GNG7 IQSEC3 MAGED2
CTRC H3C7 NUDT16 NPHP1 TMEM120A OR2A42 ATP8B2 GSTA4 TTC17 ARMCX3 IGIP TMEM176B ANK3 CD37 SH3PXD2B MYLIP MLXIP SELENBP1 ACBD4 CYFIP2 TMEM25 GATAD1 VWCE TOR1AIP2 ACSM3
IL17RC DRAM2 DNASE2 ABCD1 ZNF316 MAN1C1 CYP1A2 ARSD OBSL1 SARM1 STK38 CRELD1 CYB5D2 MMP14 RAB26 TMEM125 LIMD1 TMEM205 EXOC7 FMO5 BAIAP3 IGBP1 YIPF2 ATG13 PLD2
SYDE2 MCCC1 SMPDL3A ATOSA ABCC2 TFPI HPX VANGL2 RAB5B PNPLA7 HTATIP2 GPBP1L1 MOSPD3 CCNJL CCDC146 ACER2 DTX3 ATF7IP GULP1 CROCC DSCAM TMC5 CACNA1F PTCH1 H4C15
MARCHF9 CYBC1 ATF6B ABCA1 CPAMD8 DRC11 PGLS STING1 LFNG GSTK1 DEPTOR CASTOR2 GSTM2 NDRG2 HERPUD1 SLC6A16 PRODH NUDT7 TM2D1 RNASET2 NBEAL2 ZBTB22 PLA2R1 TMPRSS6 CHAD
NCSTN LMNTD2 LIFR PAIP2B ZBTB10 IGFALS INPP5K C1GALT1C1 ALOX15 SLC6A3 YY1 RAB40C ZNF133 UBA7 PLA2G4B PLPP2 RAPGEFL1 RMND5A OSER1 ARRDC3 KAT6B ACSS1 MEGF8 FBXL8 RNF144B
ARHGAP9 TCN2 ZNF564 ZNF627 TTLL3 COL6A2 ZNF277 CLPSL2 LTA4H NKPD1 TTC22 PI4KB ACTN3 BICRAL SHFL DCST2 PGGHG ABTB1 HINFP TSC1 PRX RALGDS HGSNAT KDM5B DMRTC1B
DUOX2 RERE OCM WASHC2A ATP8B3 ARL10 KANSL1 VAV3 ZNF740 GRAMD1C MAU2 TRIQK RNF146 PCCA GPR132 NPAS1 MAN1B1 SLC16A4 BDH2 BEST4 STK32A DLGAP4 ZNF618 STKLD1 PXYLP1
MANBA RASA4 RABGAP1L NOP53 SLC24A1 VPS13C ZNF516 RETREG2 RB1CC1 CCDC121 BCO1 RBBP9 MARK4 STX4 ZNF426 MB GPX2 UBD LRRC23 RNF135 SRSF8 CAPN5 H2BC15 SH2B1 AP3S2
RUSF1 TRADD HSFX2 OSBPL7 ORAI3 SALL2 SCRN2 TSNARE1 ACADSB CTSA RHOU MFSD6 DENND3 CATSPERG ECH1 SLC6A9 ATP7A THOC5 SNTB1 IFT140 TMC4 TAPBP TMEM42 SEL1L PLSCR3
PDK4 LDB2 RSPH14 SP100 RNF217 HDAC6 REPS2 CALCOCO1 ZSCAN26 VAMP2 SBK1 SUFU BCAS3 BEX4 PCMTD1 HBP1 CADM3 SECTM1 COL21A1 TMEM178A PLXDC2 DNAJC4 CDKN1C TMEM80 HLA-DMA
TMEM134 LURAP1L HOMEZ LMNB2 ANTXR1 ZNRF1 KDM3A CILK1 RNF215 PLEKHA7 IP6K2 SLC25A29 VPS39 PRRT1B CGB7 ARMCX1 CCDC28A BEX2 KLK12 UPK3BL1 DECR2 HEXD WDR6 TOP1MT EXD2
INPP5B MED28 SLCO4C1 C17orf113 CADPS METTL25 PLEKHG6 CRYGN CFHR3 ZNF233 VAMP5 HHAT SOX8 YPEL3 LAPTM4A ZNF181 TTC33 ZBTB5 BMF CEBPZOS ACD TRANK1 MTERF4 VTCN1 UNC5CL
SEMA6C H2BC4 SETDB2 PRRG2 ANKZF1 TSC22D1 NYNRIN PLCG1 MTURN ST6GALNAC1 PTK2B TMEM219 GABARAP PTPN6 TTC3 NATD1 KCNAB2 TMT1A COQ8B ERCC5 FHIP2B RNMT ANKRD24 FBXO44 TNXB
PSEN1 SORT1 HIP1R ABCA4 TP53INP1 MIA3 ST6GAL1 SELENOP ICAM5 FNDC11 ARSA TRPV1 SPINK1 SLC25A27 VMA22 CYP39A1 PCMTD2 NEIL1 PCDHGB1 PELI2 AK7 DHX58 CHST12 MTUS1 SLC40A1
GPR161 GTF2IRD2B DNAAF1 LMF1 CLDN3 CLK3 SEMA4G PDK2 CREBRF CPXM1 ANO9 FAM13A SH3BP5L SYT15B DCAF8 ANKRD65 FBXO2 EPHX1 ATG14 EGFL8 PCDHA4 RAB17 INO80B USP19 ADAMTS7
DDIT4 TRIM22 AGPAT2 ALOX12 IRF6 DNAL4 SBF2 DFFB PLEKHM3 SPATA7 PAIP2 VPS9D1 BAAT BICRA MKS1 SRGAP2 ZNF862 LOC102724428 CCNG2 CDON CLIP2 SIDT2 SYT17 LDLRAD1 PLSCR4
CYP4B1 TMEM45B EXOC3L4 PRSS8 MACROD1 AGPAT1 ENDOV OARD1 GRM1 ARRB1 AQP6 KLHL24 IL2RB C1S ERMAP GRIPAP1 C17orf107 MINDY1 WDR81 RETREG3 CTSO DOCK3 CYTH2 WBP1 TSSK3
NUTM2D RBM43 ALPP PCDH12 ALDH3A2 PDPR FREM1 SHC2 LHFPL2 ROGDI BTN2A2 UBTD1 CUL7 GABARAPL1 ATP6AP1 OCEL1 MMP11 PLA2G15 CLN3 ADAMTS10 KIZ ALDH1A1 CLCNKB LPCAT1 THBS3
TMEM263 GOLGB1 DOK7 GOLPH3L NAV1 RBAK-RBAKDN PPOX MBTD1 CELSR1 CTSF CACNB1 HLA-E ZNF266 AOPEP GMCL1 PJVK TCP11L2 UGT2B10 SAMD12 KLRG2 RBM20 ZSCAN2 WDTC1 RBCK1 GLDN
DGKI YPEL2 ARHGAP24 EGLN2 RORC ARHGAP22 ULK1 KLKB1 MBTPS1 ABLIM1 JMY ADCY9 MAGED1 LMBR1L ZER1 ATP9A THRA TLCD2 BSDC1 DTX1 H2AC19 ACADS SAXO4 NBR1 TARS3
MEGF9 ZNF226 C1orf87 PCGF3 CYB561D1 NRBP2 CDC14C PELI1 CIRSR RFNG STK16 AZIN2 RAB43 ACYP2 STAT6 TMPRSS2 TMUB2 COL23A1 EIF4B ATP12A INSR FGFR2 WDSUB1 TMEM81 EDEM2
DCAF6 ZNF250 CCN5 SCARF1 SACK1E APOBR POMT1 GPRASP2 AMN RBL2 ALKBH7 AMDHD2 TP53INP2 PPM1K ZKSCAN8 PNKD PMS2 TBC1D17 BRIP1 ZDBF2 ENPP5 FN3K GGT7 GBA1 COL11A2
SLC22A23 CES3 ALDH3B1 MS4A8 SLC25A36 PTOV1 MXD4 KAT5 H2AC11 TTLL1 MYO7A CHRNB1 GBP2 DMGDH VSIG10L PLEKHS1 LCA5 LETMD1 WDR59 RXRB PIGU SPRY3 UBXN6 TNFRSF25 PIK3R3
SLC43A2 ALPG GPR35 APOBEC3C BRD3OS ZNF433 CHMP1B KRABD2 DNAJC18 FYRD1 ERBB3 CRIPT ARL15 C1D RNF31 AP1G2 PLAG1 NBEA TMEM106B PRSS27 CELF5 NUCB1 SIPA1L3 ATG2B CALB1
MLLT3 SNORC POU2F3 ZNF444 ZFYVE1 ZBTB44 SLC26A11 FOXN3 CD207 ATP8A1 MSI2 SEPSECS B4GALNT2 ABI3BP SP8 SH3YL1 RAD17 PLXNB1 IDUA SLC38A7 ABCC10 ERGIC3 ACSF2 NUMA1 HSD17B6
RHOBTB3 USP20 KATNIP OXA1L ACCS CREB3L2 ERBB2 CLCN7 KDM4A PRR36 TRIM3 PHYKPL RCSD1 RIPK3 SCO2 LRRC56 GRN EFNA4 SNX1 GOLGA1 ASAP3 SNED1 RTL8C TRIM27 METTL25B
BAG6 MADCAM1 DAPK2 BKGD MAGI3 EPOR ZFTRAF1 PIERCE2 POLL GPR155 VEGFB OLFML2A PKD1L2 TBX19 ARMCX2 PIK3IP1 ZMYM3 SLC35H1 IQSEC2 EFCAB6 WIPI2 PBX2 RASGEF1B NUPR1 GRAMD1A
RAB36 MARF1 ATG9B OCLN SCARB2 TRAPPC6B TNS1 ZNF677 KLHDC2 IL13 CBX7 POLR3GL CHAMP1 UBE2H MARCHF11 CCDC180 DCAF11 CYP2S1 LZTS3 CREBL2 VPS41 ANG PNPLA6 GPD1L PLA2G10
MYCL SUSD6 FOLR2 ICAM4 NUDT14 EXD3 BTN3A3 TRAPPC6A TSPYL1 RAB15 H2AC25 FOXO4 DISP1 QARS1 PTDSS2 PPFIBP2 MAF1 PCOLCE SHF HAPLN3 APOBEC3F RNASE4 ZDHHC8 POFUT2 VAT1
FRAS1 ZNF362 CRTAC1 CYP2A6 PLEKHA6 PBXIP1 PNPLA2 ADCY4 LHX8 TEX52 SC5D ACTMAP PLA2G4C ERO1B SLC2A12 SYNE4 KIAA1614 RALGPS1 NPTXR PHETA1 TBCK FRAT1 C15orf40 MUC20 LRSAM1
TSPAN12 HEXIM1 KLC4 ARHGEF40 CACFD1 MS4A15 ZNF345 PGAP3 KLHL3 SCX PLAAT3 GLUL GLB1L WDR45 H2BC3 GPR146 HDAC5 ARMCX6 TMEM102 KHNYN WASHC2C SLC35E2B SDCBP2 PGPEP1 TJP3
GCM2 EBF3 STON2 SAT2 NEBL PANX2 FCER1G SAP30L DOK4 EPHA7 TSPAN31 HS1BP3 GSTT1 TBL1X SRMS TMEM150A MCF2L TP53I3 KCND2 DHX40 RDH10 FHIP2A KLF13 FAM229A MAP2K5
PRKCSH ARFGEF1 TACC2 UNC93B1 CLSTN3 CHD6 SNX33 SEC31A RIMBP2 HGFAC NICN1 CROT CCPG1 DTX4 COX19 STAT2 CNNM2 STON1 MTFR1L WDR11 CELSR3 ZNF821 GARRE1 B3GALT4 SLC29A3
PAH AKR1C3 MFSD6L DEGS2 TNFSF13B LRATD1 UBFD1 SPNS3 SYCE1L COA5 TMEM44 DLL1 EXOC4 ACSL1 PLCE1 TFDP2 TLCD5 H2BC5 SPSB2 PLCD1 ATRN SLC9A5 PYROXD2 GLMP LGALS8
SORBS2 ATXN1 SPSB3 PLAAT4 SLC39A13 CNNM3 WIPI1 TTYH3 SPRING1 KDM7A RAB11FIP3 HSD17B4 POU2AF3 TMEM37 FBXO25 DENND2B ARAP1 BCKDHA OS9 ATP13A4 AGO4 LRRC75B FCHSD1 MXI1 HSBP1L1
CLEC18B TLR3 BTN3A1 HSPBAP1 RNF138 UBXN1 COL6A1 ZSCAN30 BBC3 LRIG1 SESN3 SHOX2 PRRC1 RRAGB PBX1 KCNS3 ING4 CAPN10 ATP6V1B1 OSBPL9 MOGS BTN3A2 FCGRT ANKRD53 XCL1
MTHFR ACAD10 C1RL ENTREP1 CRBN ZSWIM8 SCPEP1 PATJ OGA TP53I11 IRF7 SYT8 BCAS1 SLC35D2 CAPN9 SMIM14 UNC13B ZNF385A FRAT2 SLC17A5 VGLL4 ABCC12 SRRM3 GRHL2 SLC27A1
MARCHF8 KIFC2 BBS1 TCEAL9 PKDCC MLXIPL IFT172 SIRT3 PNRC1 PPARA OR2F1 ABCD4 ZSCAN18 SLC2A5 NDRG1 GPR108 PRMT2 EDC3 EIF2D ST6GALNAC6 PHACTR1 ZNF763 EZH1 NLGN2 SLC35F5
ZNF609 SHISA4 PIEZO2 PCDHA2 FAM117A ZNF875 C14orf93 ADAMTS13 UPK3B NADSYN1 C11orf71 SLC25A23 FTL C3orf18 ZCCHC14 GIGYF1 DPH1 CACNG6 SERTAD3 COL16A1 TBCEL TMEM135 NTF4 SH2D3C PCED1A
KIAA0319L H2AC6 NKX2-1 RGCC RASSF4 GPRIN2 HLA-DMB MBNL2 CUL4B KRABD3 PPP1R21 TPRG1L ALPK1 FAM117B RAB40B NADK2 AMZ1 SPTLC3 GALNT11 KIAA1549 PLD3 IL17RE TMEM230 MSLN AKR1A1
EFNA1 CASTOR1 PPP1R3C DLX4 ZNF224 PLEKHG5 DIPK1B EXOC1 MTSS1 CNPY4 ABLIM2 STK4 COQ8A SMOX DNAJB2 B3GNT7 CCNO PAQR7 ICA1 SERINC1 USP30 GDPD5 DYRK1B CALCOCO2 YPEL1
YPEL5 DDR1 LPIN3 COL28A1 PEX11A ELMO3 TMEM63B SERINC3 AGBL5 ASIC3 C10orf143 GSE1 CAPN3 PDCD4

Down-regulated or lower (1607):
AADAT, AAGAB, AARSD1, AATF, ABCE1, ABCF1, ABCF2, ABCF2-H2BK1, ABHD11, ABR, ACD, ACER3, ACLY, ACO1, ACOT7, ACP7, ACSL4, ACTG1, ACTL6A, ACTR2, ADAM19, ADAMTS14, ADAT1, ADAT2, ADGRE5,
ADGRF4, ADORA1, ADORA2B, ADSL, AEN, AFG2A, AFG2B, AGFG1, AGO2, AGTPBP1, AHCTF1, AIDA, AIMP2, AK2, AKIRIN2, AKR1B1, AKR1E2, ALG10B, ALG8, ALYREF, AMMECR1, ANAPC1, ANAPC7, ANKRD22, ANKRD52,
ANLN, ANP32A, ANP32B, ANP32E, AP1B1, AP1S2, AP3D1, AP3M1, AP3M2, APEH, APEX2, APOBEC3B, APOO, ARAP2, AREG, ARF6, ARHGAP11A, ARHGAP18, ARHGAP19, ARHGAP26, ARHGAP27, ARL13B, ARL4C, ARPC5L, ARTN,
ASAP1, ASB2, ASCC2, ASCC3, ASF1B, ASPM, ATAD2, ATAD3A, ATAD5, ATE1, ATG16L1, ATG3, ATIC, ATP11B, ATP1B3, ATP2A2, ATP2B1, ATP5F1A, ATP5MC1, AUNIP, AURKA, AURKB, AZIN1, B3GALNT2, B3GALT5,
B3GNT3, B4GALT6, BAIAP2L1, BARD1, BAZ1B, BCAP29, BCAR3, BCCIP, BCL2A1, BCL2L12, BCLAF1, BCS1L, BEND3, BIRC5, BLM, BLTP2, BMAL2, BMP2K, BMS1, BOLA3, BORA, BRCA1, BRCA2, BRD7, BRI3BP,
BRINP1, BRIP1, BRIX1, BTG3, BUB1, BUB1B, BUD23, BYSL, BZW1, C11orf24, C11orf98, C18orf54, C1GALT1, C3orf52, C9orf40, CACYBP, CALM1, CAMK2N1, CAND1, CAP1, CAPN15, CAPRIN1, CAPZA1, CARD11, CASP2,
CASP8AP2, CATSPER1, CAVIN2, CBFB, CBX3, CBX4, CBX5, CCDC138, CCDC15, CCDC34, CCDC43, CCDC47, CCDC69, CCDC86, CCNA2, CCNB1, CCNB2, CCND1, CCND3, CCNE1, CCNE2, CCNF, CCNYL1, CCP110, CCT2,
CCT3, CCT4, CCT5, CCT6A, CCT7, CCT8, CD274, CD44, CD5L, CDC20, CDC25A, CDC25B, CDC25C, CDC27, CDC37, CDC42BPA, CDC45, CDC5L, CDC6, CDC7, CDCA2, CDCA3, CDCA5, CDCA7, CDCA7L,
CDCA8, CDK1, CDK12, CDK2, CDK5R1, CDK5RAP1, CDK5RAP2, CDK6, CDKN3, CDT1, CELF2, CENPA, CENPE, CENPF, CENPH, CENPI, CENPK, CENPL, CENPM, CENPN, CENPO, CENPP, CENPQ, CENPU, CENPW,
CEP128, CEP135, CEP15, CEP295, CEP41, CEP55, CEP72, CEP76, CEP78, CEP85, CEP85L, CGAS, CHAC2, CHAF1A, CHAF1B, CHAMP1, CHCHD4, CHD1, CHD1L, CHEK1, CHEK2, CHML, CHMP7, CHSY1, CHTF18,
CHTOP, CHUK, CIP2A, CKAP2, CKAP2L, CKAP5, CKLF, CKS1B, CKS2, CLASP2, CLDN1, CLDN12, CLDND1, CLN6, CLOCK, CLPB, CLSPN, CLTB, CLTC, CMC2, CMSS1, CNIH1, CNKSR3, CNOT1, CNOT9,
COA7, COASY, COMMD10, COPS3, COPS6, COQ2, CORO1A, COTL1, CPOX, CPSF2, CPSF3, CPSF4, CREM, CRY1, CRYBG1, CS, CSE1L, CSNK1A1, CSNK2B, CSTF2, CSTF3, CTDSPL2, CTNNAL1, CTPS1, CWC22,
CWF19L1, CXCR1, CYB5B, CYCS, CYP51A1, CYTH4, DARS2, DAZAP1, DBF4, DCAF1, DCAF15, DCBLD2, DCK, DCLRE1A, DCLRE1C, DCPH1, DCTPP1, DCUN1D3, DDIAS, DDX18, DDX23, DDX24, DDX39A, DDX46, DDX56,
DEK, DEPDC1, DEPDC1B, DESI2, DHDDS, DHFR, DHRS11, DHRS9, DHTKD1, DHX15, DHX37, DHX9, DIAPH1, DKC1, DLG1, DLGAP3, DLGAP5, DNA2, DNAAF5, DNAH14, DNAJA3, DNAJB1, DNAJB11, DNAJC21, DNAJC5,
DNAJC7, DNAJC9, DNM1L, DNMT1, DNTTIP2, DOCK10, DOCK2, DOCK9, DONSON, DPP3, DPP9, DR1, DRAP1, DSCC1, DSG2, DSN1, DTL, DUSP4, DUSP5, DUSP6, DUSP7, DUT, DYNC1LI1, DYNLL2, E2F1,
E2F2, E2F3, E2F4, E2F7, E2F8, ECPAS, ECT2, EEA1, EED, EEF1E1, EEF2KMT, EFHD2, EFNB2, EFR3A, EFTUD2, EGFR, EHBP1, EHBP1L1, EHF, EIF1, EIF1AD, EIF2B3, EIF2S1, EIF2S2, EIF2S3,
EIF3B, EIF3D, EIF3J, EIF4A1, EIF4A3, EIF4E, EIF4G1, EIF4G3, EIF4H, EIF5AL1, EIF5B, EIPR1, ELAVL1, ELOA, ELOC, ELOVL6, EMC6, EME1, EMG1, ENC1, ENO1, ENOPH1, ENSA, ENTPD7, EPB41L2,
EPB41L4B, EPHA2, EPHA4, EPHB1, EPS15L1, EPS8, ERCC6L, ERCC8, ERGIC2, ERI1, ERI2, ERLIN1, ERO1A, ERRFI1, ESCO2, ESPL1, ETF1, ETFA, ETS1, ETV1, ETV4, ETV5, EVI2B, EXD1, EXO1,
EXO5, EXOC5, EXOC6, EXOSC2, EXOSC9, EZH2, EZR, F3, FAF1, FAF2, FAM107B, FAM111B, FAM222A, FAM91A1, FANCA, FANCB, FANCD2, FANCE, FANCG, FANCI, FANCM, FAR1, FARSA, FARSB, FASN,
FASTKD2, FAT1, FBL, FBXL5, FBXO45, FBXO5, FEN1, FERMT1, FERMT2, FGFBP1, FIGNL1, FIRRM, FKBP4, FKBP5, FMNL3, FOSL1, FOXD1, FOXM1, FOXP4, FUS, GABRR1, GANAB, GAPDH, GART, GAS2L3,
GBE1, GCH1, GCLM, GCN1, GDF11, GDI2, GEMIN2, GEMIN5, GEN1, GFM1, GGCT, GINS1, GINS2, GINS3, GINS4, GJB2, GJD3, GLB1L2, GLB1L3, GLI3, GMDS, GMFB, GMNN, GMPPB, GMPS,
GNA12, GNAI3, GNG10, GNG12, GNL2, GNL3L, GNPDA1, GNPNAT1, GOLIM4, GOLT1A, GOLT1B, GON7, GOT2, GPAT3, GPATCH11, GPATCH4, GPD2, GPN3, GPR137C, GPR180, GPSM2, GREB1L, GRIK5, GRK1, GRPEL1,
GRPEL2, GRWD1, GSDMC, GSK3B, GSPT1, GSTCD, GTF2A2, GTF2F1, GTF2H3, GTPBP4, GTSE1, GUF1, GYG1, H2AC21, H2AZ1, HARS1, HAS3, HASPIN, HAT1, HAUS1, HAUS2, HAUS6, HAUS7, HAUS8, HBS1L,
HCCS, HCFC1, HDAC1, HDAC4, HDAC9, HDGF, HEATR1, HEATR3, HECTD1, HELLS, HID1, HIF1A, HIRIP3, HIVEP3, HJURP, HLTF, HMCES, HMGA1, HMGA2, HMGB1, HMGB2, HMGCS1, HMGXB4, HNRNPA2B1, HNRNPA3,
HNRNPAB, HNRNPC, HNRNPD, HNRNPM, HNRNPR, HOMER3, HOOK2, HPRT1, HRNR, HROB, HS3ST1, HSD17B12, HSDL2, HSP90AA1, HSP90AB1, HSPA13, HSPA14, HSPA4, HSPA8, HSPA9, HSPD1, HSPE1, IDE, IDH2, IDH3A,
IER2, IER3, IER5, IFRD2, IFT56, IGFLR1, IL1R1, IL1RAP, IL27RA, IL33R, IL4R, ILF2, ILF3, IMMT, IMPDH2, INCENP, INIP, INO80C, INPP1, INPP4B, INTS6, INTS7, IPO11, IPO4, IPO5,
IPO7, IPO8, IPO9, IQCC, IQGAP1, IQGAP3, IRAK4, IRS1, ISCA2, ISG20L2, ISOC1, ITGA2, ITGA5, ITGA6, ITGB3BP, ITGB4, ITPKA, ITPRID2, ITPRIP, IWS1, JAK1, KANK1, KAT6A, KATNBL1, KCMF1,
KCNK2, KCNMA1, KCNQ5, KHSRP, KIAA0753, KIF11, KIF14, KIF15, KIF18A, KIF18B, KIF20A, KIF20B, KIF22, KIF23, KIF24, KIF2A, KIF2C, KIF4A, KIF5B, KIFBP, KIFC1, KLC1, KLC3, KLF2, KLF9,
KLHL23, KLHL5, KMT5A, KNL1, KNSTRN, KNTC1, KPNA1, KPNA2, KPNB1, KREMEN2, KRR1, KRT13, KRT18, KRT19, KRT20, KRT6A, KRT8, L2HGDH, LAD1, LAMA4, LAMB3, LAMC2, LARP1B, LARP4B, LBR,
LCLAT1, LCMT2, LDHA, LDHD, LDLR, LEMD3, LIF, LIN52, LIN54, LIN9, LIPG, LMNB1, LMNB2, LOC112694756, LPAR1, LRIF1, LRIG1, LRP8, LRPPRC, LRR1, LRRC59, LRRC8B, LRRCC1, LRRFIP1, LRRFIP2,
LSM12, LSM3, LSM4, LTV1, LUZP1, LYAR, LYPD6, LYPLA1, LYST, MACC1, MACF1, MACROH2A1, MAD2L1, MAFF, MAGEC1, MAGOHB, MAIP1, MAK16, MALT1, MAN2A1, MAP2K1, MAP3K4, MAP3K9, MAPK1, MAPK6,
MAPRE1, MASTL, MAT2A, MATK, MATR3, MBD4, MBNL1, MCCC2, MCM10, MCM3, MCM4, MCM5, MCM6, MCM7, MCM8, MCMBP, MED12, MED14, MED6, MELK, MEMO1, MEST, METTL13, METTL21A, METTL2A,
METTL3, MFSD2A, MGAM, MGME1, MICAL2, MICAL3, MICB, MICOS10, MIDEAS, MIDN, MIOS, MIS12, MIS18A, MIS18BP1, MISP, MKI67, MLH1, MLKL, MMADHC, MMD, MMP1, MMP10, MMS22L, MNS1, MOCS2,
MORC4, MPDU1, MPHOSPH9, MPP2, MPV17L2, MRE11, MRPL19, MRPL3, MRPL32, MRPL35, MRPL37, MRPL40, MRPS16, MRTO4, MSH2, MSH6, MST1R, MTA2, MTARC1, MTBP, MTERF3, MTFP1, MTFR2, MTHFD1, MTHFD1L,
MTMR12, MTMR2, MTREX, MYB, MYBBP1A, MYBL1, MYBL2, MYBPC3, MYC, MYCBP, MYCN, MYEOV, MYO19, MYO1E, MZT1, N4BP3, NAA15, NAA25, NAA40, NAA50, NAF1, NARS1, NASP, NAT10, NAT8,
NAV3, NCAPD2, NCAPD3, NCAPG, NCAPG2, NCAPH, NCAPH2, NCBP1, NCCRP1, NCEH1, NCKAP1, NDC1, NDC80, NDUFS6, NEDD1, NEIL3, NEK2, NEK4, NEMP1, NEMP2, NF2, NFATC2IP, NFKB1, NHLRC2, NIFK,
NIP7, NME1, NOC2L, NOC3L, NOCT, NOL10, NOL11, NOL6, NOLC1, NOM1, NOP10, NOP16, NOP2, NOP56, NOP58, NPC2, NPM1, NPM3, NPR2, NR2F1, NRM, NRP1, NSD2, NSUN2, NT5C2,
NT5E, NUBP2, NUCKS1, NUDC, NUDCD1, NUDT1, NUDT15, NUDT21, NUDT5, NUF2, NUFIP1, NUP153, NUP155, NUP160, NUP188, NUP205, NUP210, NUP35, NUP50, NUP54, NUP58, NUP62, NUP85, NUP88, NUP93,
NUP98, NUSAP1, OAS3, OAT, ODF2, ODR4, OGFOD1, OGFRL1, OIP5, OLA1, OR3A3, ORC3, ORC5, ORC6, OSBPL3, OXNAD1, PA2G4, PAICS, PAK1IP1, PAPOLA, PARP1, PARP2, PATL1, PBDC1, PBK,
PCCB, PCDH10, PCLAF, PCNA, PCNX1, PCYT1A, PDCD11, PDCD1LG2, PDCD5, PDE8A, PDLIM7, PDPK1, PDZD11, PFAS, PFDN2, PFN1, PGAM5, PGK1, PGP, PHF6, PHKA1, PHLDA1, PHLDA2, PIGU, PIGW,
PIK3R1, PIMREG, PIP5K1A, PITPNB, PITPNC1, PITRM1, PIWIL1, PJA1, PKIA, PKM, PKMYT1, PKN3, PKNOX1, PKP4, PLA2G4A, PLAT, PLAUR, PLEC, PLEK2, PLEKHG3, PLGRKT, PLIN4, PLK1, PLK2, PLK4,
PLPP6, PLS1, PMEPA1, PNO1, PNPT1, POC1A, POC1B, POC5, POGLUT3, POLA1, POLA2, POLD1, POLD2, POLD3, POLE, POLE2, POLE3, POLE4, POLH, POLK, POLR1A, POLR1B, POLR1E, POLR2D, POLR2G,
POLR3A, POLR3B, POLR3K, POMT2, POP7, POTEF, PPAN-P2RY11, PPARD, PPFIA1, PPIF, PPIH, PPIL1, PPM1G, PPP1CC, PPP1R10, PPP1R14B, PPP2R1B, PPP2R3C, PPP3R1, PPP4R3A, PPP5C, PPP6R3, PPRC1, PPTC7, PPY,
PRC1, PRELID1, PRIM1, PRIM2, PRKAR2A, PRKD3, PRKDC, PRMT5, PRNP, PRORP, PRPF19, PRPF4, PRPF40A, PRPF8, PRPS2, PRR11, PRR35, PRR7, PRTFDC1, PSIP1, PSMA3, PSMA4, PSMB3, PSMC2, PSMC3,
PSMC3IP, PSMC4, PSMC5, PSMD1, PSMD11, PSMD12, PSMD14, PSMD2, PSMD5, PSMD6, PSMD7, PSME3, PSPC1, PTBP1, PTBP3, PTGES3, PTGS2, PTMA, PTPN11, PTPN12, PTPN3, PTS, PTTG1, PUM3, PUS7,
PVR, PWP2, PYCR2, PYDC1, QKI, QSER1, QSOX2, QTRT2, R3HDM1, RAB10, RAB23, RAB33B, RAB5IF, RAB8A, RABEPK, RACGAP1, RAD21, RAD23B, RAD51, RAD51AP1, RAD51C, RAD51D, RAD54B, RAD54L, RAET1L,
RALB, RAN, RANBP1, RANBP3, RANGAP1, RAP1B, RAPGEF5, RAPH1, RAVER1, RB1, RBBP8, RBL1, RBM15, RBM17, RBM28, RBM8A, RBMX, RCC1, RCOR1, RDM1, RECQL, RECQL4, RELT, REXO2, RFC2,
RFC3, RFC4, RFC5, RFFL, RFWD3, RGS19, RGS22, RHNO1, RIBC2, RIN1, RINT1, RIOK1, RIOX1, RIPK2, RLF, RLIG1, RMDN3, RMI1, RMI2, RNASEH2A, RNASEH2B, RNF138, RNF168, RNF169, RNF39,
RNGTT, ROCK1, ROCK2, RPA3, RPF2, RPIA, RPL39L, RPN1, RPP30, RPP40, RRAD, RRM1, RRM2, RRP12, RSL1D1, RTN4IP1, RUMY1, RUMY2, RUMY3, RUVBL1, RUVBL2, S100A14, S100A2, SAAL1, SAC3D1,
SACK1A, SACK1D, SACS, SART1, SASS6, SAV1, SBNO2, SCAF4, SCEL, SCLT1, SCOC, SDAD1, SDF2L1, SEC14L3, SEC23B, SELENOI, SEMA3A, SEMA7A, SENP1, SEPTIN11, SEPTIN7, SEPTIN8, SERBP1, SERPINA2, SERPINB2,
SERPINB8, SETBP1, SETD7, SF1, SF3B2, SF3B3, SF3B4, SFPQ, SFR1, SFXN1, SFXN5, SGMS2, SGO1, SGO2, SH2D5, SH3BGRL3, SHCBP1, SHMT1, SKA1, SKA3, SLBP, SLC19A1, SLC20A1, SLC25A13, SLC25A15,
SLC25A24, SLC25A25, SLC25A30, SLC25A5, SLC35B4, SLC39A14, SLC39A8, SLC41A1, SLC45A3, SLC4A1AP, SLC5A6, SLC71A2, SLC7A8, SLCO4A1, SLF1, SLF2, SLFN13, SLK, SLMAP, SLTM, SLX9, SMAD3, SMAP2, SMARCA4, SMARCA5,
SMC1A, SMC3, SMC4, SMC5, SMCHD1, SMG7, SMIM13, SMTN, SNAPC5, SNRNP25, SNRNP40, SNRPA, SNRPA1, SNRPD2, SNRPG, SNTB2, SNX5, SOAT1, SOAT2, SP6, SPAG5, SPAG9, SPATA33, SPC24, SPC25,
SPCS2, SPDL1, SPIN4, SPOCD1, SPRED1, SPRED2, SPRR1B, SPRR3, SPRY2, SPRY4, SPSB1, SPTBN1, SQOR, SRBD1, SRFBP1, SRP68, SRP72, SRPK1, SRPRB, SRPX2, SRRT, SRSF1, SRSF2, SRSF3, SRSF7,
SSR3, SSRP1, SSX2IP, ST3GAL1, STAM, STAMBPL1, STARD4, STEAP1, STIL, STIP1, STK17B, STK24, STK39, STK4, STRIP2, STRN3, STXBP5, STYX, SUCLA2, SUCO, SUPT16H, SUV39H1, SUV39H2, SUZ12, SYK,
SYNCRIP, SYNE1, SYNGAP1, SYNJ2, SYPL1, SYT1, TACC3, TAF15, TAF1B, TAF3, TAF5, TAF9B, TANC2, TANGO6, TAOK3, TARDBP, TASOR2, TBXAS1, TCERG1, TCF19, TCF7L2, TCHP, TCOF1, TCP1, TDP1,
TEAD1, TEDC1, TEDC2, TENT4B, TERT, TET3, TEX15, TEX2, TEX30, TFAM, TFCP2L1, TFRC, TGFA, THAP12, THBD, THOP1, THUMPD3, TIAM1, TICRR, TIFA, TIMCC, TIMELESS, TIMM9, TIPARP, TIPIN,
TIPRL, TK1, TLCD1, TLE1, TLR4, TMED8, TMEM109, TMEM154, TMEM156, TMEM163, TMEM171, TMEM201, TMEM209, TMEM40, TMEM87B, TMEM97, TMPO, TMPRSS11E, TMPRSS4, TMSB15B, TNFRSF10A, TNPO1, TNS4, TOM1L1, TOMM40,
TOMM5, TOMM6, TONSL, TOP1, TOP2A, TOP3A, TOPBP1, TP53RK, TPM3, TPM4, TPMT, TPP2, TPX2, TRA2B, TRAF3, TRAIP, TRAP1, TRIM14, TRIM16, TRIM37, TRIP12, TRIP13, TRMT2B, TSC22D2, TSLIG3A,
TSR1, TTC13, TTC19, TTC21B, TTC9, TTI1, TTK, TTLL4, TUBA1B, TUBB, TUBB4B, TUBG1, TUBGCP3, TUBGCP5, TXLNA, TXLNG, TXN2, TXNDC17, TXNRD1, TYMS, TYW1, U2AF1, UBA2, UBASH3B, UBE2C,
UBE2D2, UBE2E3, UBE2F, UBE2N, UBE2T, UBQLN4, UBR1, UBR7, UBXN11, UCHL3, UCHL5, UFD1, UGGT1, UGT8, UHRF1, ULBP2, UMPS, UNG, UPP1, UQCC2, UQCC4, URB2, USB1, USP1, USP14,
USP21, USP32, USP36, USP37, USP48, USP7, UTP11, UTP14A, UTP15, UTP18, UTP20, UTP4, UTP6, UXT, VANGL1, VARS1, VCAN, VCL, VDAC1, VDAC3, VLDLR, VPS29, VPS72, VRK1, VRK2,
VTI1A, WAPL, WBP11, WDHD1, WDR12, WDR4, WDR43, WDR44, WDR62, WDR76, WDR90, WEE1, WRAP53, WRN, WWTR1, XPNPEP1, XPO4, XPO5, XRCC2, XRCC3, XRCC5, XRCC6, XYLB, YBX1, YEATS4,
YME1L1, YTHDC2, YWHAG, YWHAQ, YWHAZ, ZC3H15, ZC3H18, ZDHHC5, ZEB1, ZFP91, ZGRF1, ZMPSTE24, ZNF331, ZNF347, ZNF367, ZNF410, ZNF43, ZNF430, ZNF431, ZNF462, ZNF473, ZNF530, ZNF66, ZNF714, ZNF724,
ZNF799, ZNF85, ZNF93, ZRANB3, ZW10, ZWILCH, ZWINT

Gene list: GSE193258,GSE193259 2 V 6 OSIMERTINIB HUMAN
Study: GSE193258, GSE193259
